Gene list: Elp1 Proprioceptive Sensory Dysautonomia GSE126155 1
Species: Homo sapiens
Database: Enrichr library RNAseq Automatic GEO Signatures Human
Study: GSE126155
Set type: genes differentially expressed between conditions of a GEO RNA-seq study

Up-regulated or higher (250):
NEIL1, H2BC6, CEP63, THOC1, SPIDR, NTMT1, DCDC2B, TYK2, CPSF4, EME2, LCLAT1, TMEM183A, IKZF4, OXSR1, TSEN15, CASP2, ZNF404, ALG9, TMEM178A, LENG8, AKAP8L, ACTN1, VASP, INTS4, NTF3,
CIMIP2B, FLNA, AMIGO2, TAF1D, TMEM116, NAV3, GBA2, HNRNPH1, MZF1, DTWD1, SRRT, PTCD3, TMEM190, IQCC, CEP290, CLCC1, FAM76B, LUC7L, TPD52L1, EXOSC8, DDX52, PRMT3, KCMF1, CDK10, OSGEP,
TEAD1, SHOC1, CTC-487M23.8, DDX47, ERI2, NLN, RRP7BP, FAR1, TEF, UHRF2, NR1H3, JPH2, ZC3H11A, ITGB6, TMEM63A, TBL1X, ACTA2, RIC1, PAN2, RP11-295K3.1, TMEM179B, STX6, ZBED6, SLC26A6, MAMDC4,
UNC119, SLC6A6, SCNN1D, TMEM198, WSB1, LAG3, TET1, PABIR2, GALT, TAF10, ANKRD23, ACADVL, CAT, SLC15A4, AHI1, ANKZF1, GSDMB, H2BC4, AASS, CDK5RAP3, SEC31B, ELP1, SFT2D1, NAXE, LBH,
PGGHG, RPL26L1, NOC3L, ACTG1, OTUD6B, BBS1, TMEM8B, NELFE, HMGN1, DNAJA3, SLC38A4, MYH9, ZNF580, HDDC2, ACTB, KAT2A, LMTK3, BLOC1S5, HACD2, PDS5A, N4BP2L2, EDEM1, RNF145, SLC48A1, GTF2H4,
H2BC15, MPI, PIGL, DYNLT2B, FNBP1, SH3GLB2, RP11-27I1.4, TMEM254, TFPI2, RCC1, PCED1B, MUS81, RNF224, ACAP1, NT5C2, LPGAT1, SAT1, KATNBL1, DHX34, WDR90, YJEFN3, INTS11, EFHC1, DMAP1, FBXO44,
TRABD, CCDC54, HAUS7, ABCC3, KLRD1, ZNF567, QTRT1, TATDN2, H2BC5, GSTZ1, SKIC2, RP11-411B6.6, CCDC183, THTPA, RGL2, INTS2, GANC, DOK6, RNF217, AMZ2, KCTD15, CADM4, PAXX, THBS1, CNTROB,
XRN1, ACOX3, GADD45B, ENGASE, ARSI, U2SURP, ARPC5, SKP2, TTC13, TMEM143, CH17-5A7.1, NLGN3, GUSB, TMEM256-PLSCR3, NABP1, SNAPIN, DZANK1, SF1, AP1G2, DCAKD, RNF214, NKTR, TMEM208, AL049829.1, COL11A2,
OTULIN, ATG16L2, NSUN5P2, PRPF39, SHARPIN, ZNF853, MBD6, RABL2B, GSAP, TMEM234, FLRT1, ABTB1, H4C9, SNHG32, DHRS12, EXOSC9, RGPD6, HECTD2, LMOD1, WASF1, LDAF1, PPIL1, PDE4B, BAIAP3, VPS28,
TCF7L2, TMEM161B, GABRR2, HEMK2, MST1, PAWR, PALM2AKAP2, PLEKHG2, MTMR10, ID2, ETV6, NEK4, CCDC142, VAMP8, ZUP1, KLHL42, NDUFAF3, PPP1R12B, LZTR1, H2BC12, TTC14, TPM1, CCDC14, CSRP1, GPT

Down-regulated or lower (250):
AARSD1, ABC13-48559800H2.1, ACAA1, ACKR4, ACVR1, ADCK1, AIFM1, AK1, AKR1A1, AKR7A2, AKT1S1, ALKBH8, AMY2B, ANXA7, AP002962.1, AP2B1, AP3M1, APOBEC3C, ARFIP1, ARHGAP27, ARMCX3, ARPC1B, ARSK, ATP6V0D1, BBS4,
BCKDHA, BCL2L2, BIRC6, BLOC1S2, BLTP2, BLTP3B, BRK1, BTBD1, C14orf119, CAPRIN1, CCDC171, CCDC25, CCNG1, CD109, CDK4, CFI, CHCHD3, CHD1L, CHMP2A, CHTF8, CIRBP, CISD1, CLN5, CLTA, CNTNAP1,
COPA, CPQ, CREBL2, CTSA, CTSK, CTSL, CYSTM1, DAZAP1, DDB2, DHFR2, DNAAF10, DNAI4, DONSON, ECD, EDEM2, FABP3, FAF1, FAP, FASTKD2, FERRY3, FKBP9, FOLR3, FTH1, GABARAP, GALNS,
GBA1LP, GLB1, GLE1, GNPDA1, GON7, GOSR2, GPNMB, GPR180, GSTO1, H2AC25, H2BC21, HACL1, HDLBP, HEXA, HLA-E, HMGCL, HNRNPH2, HSD17B4, HSPA4, HSPA8, IDE, IDH3B, IPO9, IRAK1, IRAK4,
IRF9, JADE2, KDELR3, KIAA0586, KLHL36, KRT8P12, LHPP, LIPC, LMAN2L, LNP1, LPIN1, LRRC40, LRRC66, LRRN4CL, LSS, LUC7L2, MAGEH1, MAPKAPK5, MAX, MCUB, METAP1D, MGAT2, MGST3, MTCH2, MTX1,
MVP, MYO1D, NADK, NCBP1, NDUFB8, NEB, NEK1, NFATC2IP, NGLY1, NME2, NPC2, NRDE2, NUP42, NUP43, OMD, OPA1, OSBPL3, OXCT1, PANK2, PCDHB10, PCDHB14, PCDHB7, PCDHB9, PCID2, PCYOX1,
PEPD, PFKM, PGAP1, PHKB, PI4K2A, PIBF1, PIK3C2A, PLB1, PLEKHM1, PLIN3, PMF1, POLA1, POLN, PPA2, PPP1R3F, PPP1R7, PPP2R5E, PPT1, PRKAG1, PROS1, PRR13, PSD3, PSPC1, PTPRA, RAB11FIP1P1,
RDH5, RER1, RILP, RIOK3, RMDN1, RMND1, RNFT1, RP11-106M3.2, RP11-474D14.2, RP11-927P21.5, RP13-104F24.3, RTL9, S100A13, SAE1, SCRN3, SEC16B, SEC31A, SELENOH, SETD7, SKA2, SLC25A34, SLC38A6, SLC46A3, SMG1P7, SMIM10L1,
SMIM29, SNX8, SOCS4, SPAG16, SQSTM1, SREBF1, SS18, STXBP3, SUPT6H, SWI5, TAF9, TBC1D22A, TDP1, TEP1, TEX10, TFCP2, TM9SF3, TMEM154, TMEM260, TMEM38B, TMX3, TNPO3, TPP1, TPP2, TPR,
TRAF3IP2, TRIM22, TRIM69, TTC3P1, TUBB3, TUT1, TXNDC11, TYRO3, UBE2Q2, UFC1, UNC13B, VAT1, VPS35L, VWCE, WASHC5, WDFY1, XG, XPOT, XYLB, ZCCHC7, ZNF106, ZNF326, ZNF81, ZNFX1, ZWILCH
